Organism: Homo sapiens
Source: CM4AI KOLF21J CRISPRi Gene Perturbation Atlas, Harmonizome

Up-regulated genes (236):
PSCA CSTA HPX FGFRL1 FBXO39 HSPD1 DQX1 MAP3K15 KLRF1 PRAP1 SLC30A4 SOX13 PLN FCAR CD27 HES4 CABP4 DEPP1 SLC22A24 SLC6A12 PDE6C TENT5D STMND1 CD79A SDS
DIO3 FNTA RAPSN KNG1 SPATA31A1 RNF103 IGFL4 IFT52 CPED1 TTC24 WHRN ALLC LANCL3 SLC25A23 HIGD1C SV2B HPS6 PPP1R27 CCDC170 CXCL14 ARFGEF2 NFATC4 SP7 DDX53 GABRA4
PIK3C2G SNX32 LHX2 NPIPB9 DMBX1 TECRL PAX7 TMC2 C20orf204 SUPT5H OR8D4 PPP1R3A DEFB135 CARD9 IGFL3 MAIP1 MARK4 SPATA18 DSPP SOCS7 HEPN1 NUDT8 C15orf62 TIPE2 ARHGEF12
GFAP CLCF1 ARF3 CACNG2 PROB1 PRR27 LPA ARHGAP8 CNOT6L DAO SLC17A6 RCE1 VSIR CAPN9 PRSS57 MS4A4A SLC22A7 MZB1 DCP1A NIM1K SASH3 LRRD1 ADAM7 VDAC1 ZNF474
MS4A6E KRT17 PDCD1 TMEM132C EPHB3 IL22RA1 SLC26A7 RXFP2 SRA1 EPX KLHL41 SLC2A2 CRTAP MAPK1IP1L ANGPTL5 C11orf86 KLK3 TMEM273 SLX1B CDH10 SFN ABCA9 FAM153A MKRN2 SLC46A2
SIRPA PHLDB3 GSE1 DYNAP ADCY2 GLT6D1 PRR15L SEMA3C TECPR2 FIMP1 CATIP WFDC13 FIGN CCND1 LMNTD2 B4GALNT1 PITPNB NUDT21 TUBB1 GARIN1A GATA4 GCM1 SH2D7 MB CRYGA
IQCJ MTHFD2L CLDN9 SLC5A7 AKNAD1 ZNF860 OLFM4 TBCK PPFIBP2 BIN2 GK3 PTGDS DLX2 ZNF835 ATP10B CTSA PTCHD3 KCNJ8 BTBD16 LIAS ADGRL1 APLN KCND2 ACSL5 CFAP206
ALDH8A1 H3Y2 ABCG2 CCDC138 ZNF662 SCNN1G TAS2R1 CMKLR1 HLF OR2A14 KIAA1755 ANKDD1B RPLP0 AKR7A3 GPR179 LAMB3 PRDM1 HSD11B1 ANKRD2 OR52A5 IFNE JAG2 RNPEPL1 NR2C1 GADL1
OTC SMIM35 MOCS2 PHGDH RRAS2 GABRQ CCNI2 OR11A1 YWHAE SLC6A3 DENND4B TMEM156 SEMA3F MDFIC2 PCBD1 HNRNPH1 ISL2 PLEKHA6 PTGER1 DUSP29 TEKTIP1 OR10A2 CCR6 AKTIP NTRK2
CLDN16 SAMD7 GSTT2 CLRN1 OR2F1 TREX2 SLC10A6 CFDP1 DCTN6 CHD4 KCNA6

Silenced gene: MTERF1
